# Up-regulated Genes In Pons Of ATXN3-KI HOM Mice GSE117605

Organism: Mus musculus
Source: Enrichr library HDSigDB Mouse 2021
Set type: gene signatures collected for Huntington's disease research
Resource: https://www.hdinhd.org/

Genes (193):
Acadm, Acss3, Acy3, Acyp2, Adipor2, Angpt1, Ankrd13a, Ankub1, Anxa11, Arl10, Bcl2l14, Bcl2l2, Btbd1, Cadm4, Calm1, Carhsp1, Caskin2, Ccn3, Cd82, Cdkn1b, Cetn2, Cfb, Cftr, Chdh, Chordc1,
Cilp, Col8a2, Cpn2, Cpox, Cyb5d1, Cyth1, Cyth4, Dapk3, Dbt, Dld, Dll1, Dmrta1, Dok1, Dpf1, Dpt, Dr1, Dusp3, Dusp4, Dynll2, E2f2, Ebna1bp2, Eda2r, Ehf, Eif4a2, Elp3,
Emx1, Enc1, Eola1, Etv5, Fam120c, Fbxo25, Fcf1, Fcrl6, Fgfr4, Fibin, Fkbp9, Foxo4, Frat1, Galnt10, Glod4, Gnai1, Gpd1, Gpr162, Greb1, Gtpbp2, Hmgb1, Hmgcl, Hnmt, Hnrnpc, Hoxc4,
Hspa1l, Hspa5, Icam5, Id1, Il17rb, Inka2, Itga10, Itpa, Jam3, Laptm4a, Lctl, Lin28a, Lix1l, Lsm5, Lsm8, Maob, Mc5r, Med6, Moap1, Mpp2, Ncf4, Nde1, Nr0b2, Nsg2, Nudt21,
Nudt3, Ostc, Otud7b, Oxsr1, Paip1, Pam, Parvg, Pcolce2, Pip4k2c, Pla2g4a, Pla2g5, Polr2d, Ppie, Ppp1r3b, Ppp1r3e, Ppp3r1, Prkar1a, Prob1, Ptger1, Ptgfrn, Ptk2b, Ptn, Pwp2, Rabgef1, Rdm1,
Rhpn2, Rin2, Ring1, Rnf43, Rpa1, Rpl22l1, Rpl30, Rpl35a, Scn2b, Sdhaf4, Sebox, Septin2, Serpina7, Sft2d2, Skor2, Slamf7, Slc13a5, Slc17a7, Slc27a6, Slc45a3, Smoc1, Snrpe, Snx11, Socs7, Spint2,
Spryd3, Srpx, Srsf5, Srsf7, Sstr1, Sstr4, Stbd1, Stmn1, Syp, Tbca, Tceal1, Themis, Tjp3, Tmc6, Tmcc3, Tmem167b, Tmem74, Tmprss11d, Tmprss4, Tmprss5, Tnfrsf13c, Tnfsf18, Tns3, Tph2, Trappc3,
Trpm1, Trpv4, Tspan15, Tyr, U2af2, Ube2i, Uxs1, Vash1, Vat1, Vgf, Wnt3a, Ykt6, Zbtb8b, Zfyve1, Zgpat, Zmat2, Zscan10, Zwint

Study: GSE117605
